Organism: Homo sapiens
Source: Enrichr library LINCS L1000 Chem Pert
Set type: genes differentially expressed after treatment with a drug or compound
Resource: https://clue.io/

Up-regulated or higher (46):
FAM153A, FBXO9, CASQ1, ATP1B1, NNT, ZNF148, WASHC3, EIF1AX, NR0B1, LRPAP1, CA4, ATP5F1D, HSD17B11, NR0B2, REEP5, HDAC6, COL4A3, COCH, DNAH6, ITGB3, DICER1, CCR9, H2BC8, KBTBD11, HNRNPH3,
AP1S1, ATF1, GJD2, NOS3, AGRN, GCLC, DCAF11, PTK2B, PPFIBP2, CEBPD, NEU2, CRIM1, CRY2, BTF3P11, CA14, SMNDC1, CHKB, NPHP4, CRTC3, CEP72, IGHM

Down-regulated or lower (6):
EPRS1 OXA1L FKBP4 GNPDA1 XPO7 CHI3L1

Set: CPC019 PC3 6H-BRD-K62818989-10.0
